GSE77108 3 V 9 SAHA HUMAN
Homo sapiens, Enrichr library RummaGEO DrugPerturbations 2025

Study: GSE77108
Set type: genes differentially expressed after treatment with a drug or compound
Resource: https://rummageo.com/

Up-regulated or higher (1172):
ABCA2, ABCA8, ABCC1, ABCC3, ABCC4, ABI3BP, ABLIM3, ABR, ABTB1, ABTB2, ACBD3, ACD, ACKR1, ACOT13, ACOT7, ACTA2, ACTN1, ACTR1B, ACVR1B, ACVRL1, ADA, ADAM9, ADAMTS1, ADCY9, ADGRG6,
ADGRL2, ADIPOR2, ADIRF, ADRA1B, ADRB2, AFAP1, AHCYL2, AHNAK2, AIFM2, AK5, AKR1B1, AKR1B10, AKR1C3, AKR1E2, AKTIP, ALCAM, ALDH1A3, ALS2CL, AMIGO2, AMIGO3, AMOTL2, AMY2B, ANGPT1, ANK3, ANKRD1,
ANKRD13B, ANKRD18A, ANKRD33B, ANKRD35, ANKRD44, ANKRD50, ANPEP, ANTXR1, ANXA11, ANXA4, ANXA6, AP1S2, AP1S3, APBB1, APEH, APLNR, APOBEC3B, APOBEC3C, APP, AQP7, AQP7B, ARFGAP1, ARHGAP20, ARHGAP21, ARHGAP22,
ARHGAP23, ARHGAP32, ARHGDIG, ARHGEF10L, ARHGEF25, ARL4D, ARL6IP5, ARMCX3, ARRDC1, ARSD, ARSK, ART4, ASAH1, ASAP3, ASIC1, ASPH, ATOH8, ATOSB, ATP11A, ATP13A2, ATP13A3, ATP1A4, ATP2A3, ATP2C1, ATP6AP2,
ATP6V0A4, ATP6V0E2, ATP6V1E2, ATP7B, ATP8B3, AXL, B4GALNT4, B4GALT1, B4GAT1, BAIAP2L1, BAMBI, BANP, BASP1, BBOF1, BCAR3, BCL2L13, BCL6, BDNF, BET1L, BEX5, BFAR, BICC1, BIN1, BKGD, BMP6,
BMPER, BMPR1A, BOK, C11orf24, C11orf68, C19orf84, C1D, C1orf115, C1orf21, C6orf89, CACNG6, CACNG8, CADM3, CADPS2, CALHM5, CALR, CALU, CAMK1, CAMK2D, CAMK2G, CAMK2N1, CAMK4, CAMTA2, CAP1, CAPN2,
CAPN5, CAPN8, CAPNS1, CAPRIN2, CARD10, CARD11, CARD8, CASKIN2, CAV2, CAVIN1, CBX6, CCBE1, CCDC32, CCDC68, CCDC69, CCDC85A, CCDC92, CCN2, CCND1, CCND3, CCS, CD164, CD200, CD274, CD44,
CD46, CD53, CD58, CD59, CD68, CD9, CD99, CDC42EP3, CDH11, CDH2, CDH4, CDK17, CDKN2A, CDKN2B, CEACAM19, CELF2, CEMIP2, CEP126, CES4A, CFAP46, CFH, CFL2, CHMP2A, CHMP5, CHPF2,
CHST3, CITED2, CITED4, CLDN1, CLEC11A, CLHC1, CLIC3, CLIP1, CLIP3, CLMP, CLN5, CLTCL1, CMBL, CMIP, CMTM4, CNEP1R1, CNTN3, COG7, COL17A1, COL4A5, COL4A6, COL5A1, COL6A1, COL6A2, COL8A1,
COMMD3-BMI1, COPG2, COPS7A, CPA4, CPNE3, CPNE7, CPT1A, CRCP, CRELD1, CRELD2, CRTAC1, CRYL1, CRYZ, CSRP1, CTIF, CTSL, CUL4B, CUL7, CYB5D2, CYBRD1, CYFIP1, CYFIP2, CYP26B1, CYP7A1, CYTH3,
DAW1, DBNL, DCAF6, DCBLD1, DCBLD2, DCLK1, DCTD, DCXR, DDAH1, DDAH2, DDX60L, DELE1, DENND5B, DES, DGKA, DGKI, DHRS1, DHRS3, DIO2, DIP2C, DISP2, DIXDC1, DLG1, DLG5, DMD,
DNAH1, DNAH8, DNAJB9, DNAJC1, DNASE1, DNASE1L1, DNPEP, DOCK5, DOCK7, DOK4, DPP4, DPY19L1, DPYSL4, DRAM1, DTNB, DUSP16, DUSP3, DYNC2H1, DYNC2I1, ECE1, ECI2, EDA2R, EDIL3, EEA1, EEF2,
EEIG1, EFEMP2, EGFR, EGLN1, EHBP1L1, EHD1, EIF1AX, EIF2S3, EIF4E3, ELFN2, ELL2, EMC3, EMP3, ENDOD1, ENG, ENSA, ENTREP2, EOGT, EPAS1, EPB41L1, EPS15, EPS8, EPS8L2, ERAP2, ERBB2,
ERCC1, ERCC2, ERCC6, ERGIC1, ERLN, ERMARD, ERRFI1, ESYT2, ETFB, EVA1C, EVI5, EVI5L, EVL, EXD3, EXOC6B, EXT1, EZR, FADS2, FAH, FAM107A, FAM107B, FAM114A1, FAM120A, FAM120C, FAM124A,
FAM168A, FAM174A, FAM177A1, FAM20C, FAM3A, FAM86B1, FAM8A1, FASN, FBLIM1, FBLN2, FBN2, FBXO44, FBXW4, FCHSD2, FDXR, FGD6, FGF13, FGFRL1, FICD, FILIP1L, FKBP10, FKBP11, FKBP9, FLYWCH2, FN1,
FNBP1, FNDC3B, FNDC4, FOSL1, FOXO3, FRMD4B, FSTL1, FSTL3, FUCA1, FURIN, FUT8, FXYD5, GADD45A, GADD45G, GALNS, GALNT10, GALNT11, GALNT2, GAMT, GAREM1, GATA3, GATA6, GBX2, GDF5, GFPT2,
GHR, GIPC1, GJA1, GJA5, GJD3, GLI2, GLIPR1, GLIPR2, GLRX, GLS2, GLTP, GNAI1, GNG12, GOLGA2, GOLM2, GPR158, GPRC5A, GPSM1, GPX7, GRB14, GRID1, GRK3, GSN, GSTA4, GSTM3,
GSTT2B, GTPBP6, H2AJ, H2BC5, HAGH, HDAC11, HDLBP, HEBP1, HEG1, HEMK1, HERPUD1, HES2, HEY2, HFE, HGSNAT, HHIPL1, HIF3A, HLCS, HPCAL1, HRCT1, HRH2, HSD17B12, HSP90B1, HSPA5, HTR1D,
HVCN1, HYAL2, ID1, IFIT5, IFITM2, IGF2BP3, IGFBP1, IGFBP3, IGFBP5, IGFBP6, IGIP, IGSF8, IL13RA1, IL17RA, IL18R1, IL1R1, IL33R, IL4R, IL6, ILK, INF2, INSIG2, INSR, INSYN2B, IQCE,
IRX1, ITGA3, ITGA4, ITGB1, ITGB4, ITM2A, ITPK1, ITPR2, ITPRIP, ITSN1, JADE1, JADE2, JAG1, JOSD1, JUN, KALRN, KANK1, KANK2, KATNAL1, KBTBD7, KCNAB1, KCNT2, KCTD12, KCTD15, KDM4B,
KDM4C, KDM5B, KDM5C, KDM6A, KIAA1755, KIF13B, KIF1C, KIF3B, KIF3C, KLF10, KLF11, KLF4, KLF6, KLF9, KLHL13, KLHL36, KLHL38, KLHL5, KRT15, KRT19, KRT80, KSR1, KTN1, LAMA2, LAMA4,
LAMA5, LAMB1, LAMB3, LAMC1, LANCL1, LAPTM5, LASP1, LATS2, LDLR, LEPROT, LETM2, LGALS3, LGALS3BP, LGR4, LHFPL6, LIMA1, LIMS2, LINGO1, LINS1, LIPG, LMF1, LMNA, LMO7, LNX2, LOC102724560,
LONP2, LOX, LOXL2, LOXL4, LPGAT1, LPIN2, LPIN3, LPP, LRATD2, LRFN3, LRP11, LRP3, LRRC20, LRRC45, LTBP1, LTBP3, LYN, LZTR1, MAF, MAFB, MAGED1, MAGI2, MAN1B1, MAOA, MAP3K1,
MAP4, MAP4K5, MAP7D3, MAPK9, MAPRE3, MBTPS1, MCC, MCL1, MDM2, MEF2A, MEGF6, MEIS2, MELTF, MEST, METTL27, MFAP2, MFSD1, MGARP, MGAT4B, MIA3, MICA, MIDEAS, MILR1, MKRN3, MLLT1,
MMP16, MMP24OS, MMRN2, MN1, MOB3A, MPC2, MPZ, MPZL2, MRAS, MRC2, MSH3, MSMO1, MSRB3, MTA3, MTARC2, MTCL1, MTFR1L, MVP, MXD4, MXRA7, MYADM, MYH2, MYL9, MYO1E, MYO7B,
MYOD1, MYOF, MYOM3, MYRF, MYRIP, MYSM1, NAAA, NAALADL2, NACC2, NALCN, NALF1, NANOS1, NANOS3, NANS, NAP1L5, NAPEPLD, NAPRT, NAV1, NAV3, NBPF14, NCOA2, NCOA3, NCOA7, NCOR2, NCSTN,
NDEL1, NDFIP1, NDN, NDRG1, NDRG4, NDST2, NEDD9, NEGR1, NEK6, NEK7, NEXN, NFE2L3, NGEF, NHERF2, NIBAN2, NIPA1, NLGN1, NLRP2, NMNAT2, NOMO1, NOTCH2NLB, NPEPPS, NPRL2, NPTN, NR2F1,
NR3C1, NRBP2, NRCAM, NRG1, NRXN3, NSG1, NT5C, NT5E, NUAK1, NUCB1, NUCB2, NUMB, NYAP1, OAT, OCEL1, OR6K3, ORAI1, OSBPL1A, OSBPL5, OTOGL, OXTR, P4HA2, PADI1, PAFAH2, PALM,
PALMD, PAPPA, PAPSS2, PARD3B, PARP4, PARVA, PATJ, PCCB, PCDH10, PCDH7, PCDHA4, PCDHB9, PCDHGA4, PCDHGA5, PCGF2, PCGF5, PCOLCE2, PDCD4, PDE10A, PDE1C, PDE4A, PDE4DIP, PDE5A, PDLIM1, PDLIM3,
PDXDC1, PDXK, PECR, PEDS1, PER3, PERP, PFKFB2, PGAP1, PGRMC2, PHLPP1, PI4KA, PIEZO2, PIGP, PIK3IP1, PIK3R2, PINK1, PIR, PITPNM1, PITPNM3, PKDCC, PKHD1L1, PKP2, PLA2R1, PLAG1, PLAT,
PLAU, PLCB3, PLCD1, PLCD3, PLEC, PLEK2, PLEKHA2, PLEKHA6, PLEKHA7, PLEKHG4, PLIN3, PLK2, PLPP1, PLS1, PLSCR3, PLSCR4, PLVAP, PLXNA1, PLXNA4, PLXNB1, PLXNB3, PLXND1, PM20D1, PMM1, PNKD,
POFUT1, POLI, POLR2J3, POMGNT1, POMZP3, PON2, POSTN, PPDPF, PPIC, PPP1R3C, PPP2R5B, PPP3CA, PPP3CB, PRDX5, PRELP, PRG2, PRKAG1, PRKCA, PRKCSH, PRKD2, PRKX, PRMT2, PROC, PRR15, PRRC1,
PRSS23, PRSS3, PSD3, PSG4, PTCHD4, PTGDS, PTGER4, PTGES2, PTGFR, PTK2B, PTPMT1, PTPN1, PTPN3, PTPRA, PTPRG, PTPRJ, PTPRK, PTPRS, PUDP, PURA, PXDN, PXK, PYCR1, PYGB, R3HDM2,
RAB10, RAB11FIP3, RAB11FIP5, RAB1A, RAB22A, RAB3B, RAB6A, RAB6B, RAC2, RAPH1, RARB, RASAL3, RASSF3, RBMS3, RBMXL1, RCN3, RDH13, RECK, RER1, REXO2, RFLNA, RFTN1, RFX1, RGPD8, RGS10,
RGS11, RGS4, RGS5, RGS7, RHPN2, RIMS4, RIN1, RIPOR1, RNASET2, RND3, RNF121, RNF14, RNF150, RNF170, RNLS, ROBO3, RPS14, RPS4X, RPS6KA4, RTL10, RUSC2, S1PR3, SACK1G, SALL3, SAMD9,
SAXO5, SCAF1, SCAMP1, SCGB1D1, SCO2, SDC1, SDC3, SDCBP, SEC14L2, SEC22B, SEC23A, SEC24A, SEC24D, SEC61A1, SEL1L, SEMA3C, SEMA3D, SEMA3F, SEMA4F, SEMA5A, SEPTIN6, SEPTIN9, SERINC1, SERINC3, SERPINA1,
SERPINB8, SERPIND1, SERPINE1, SERPINE2, SFTPA2, SGCG, SGK1, SGMS2, SH2D4A, SH3BGRL2, SH3BGRL3, SH3KBP1, SHB, SHC3, SHE, SHISA2, SHROOM2, SHROOM3, SIGIRR, SIPA1L1, SIX1, SLAMF9, SLC12A4, SLC16A12, SLC16A2,
SLC17A5, SLC1A1, SLC20A2, SLC25A37, SLC26A2, SLC29A1, SLC2A10, SLC30A4, SLC31A1, SLC33A1, SLC35B4, SLC38A1, SLC38A2, SLC40A1, SLC41A3, SLC43A2, SLC44A1, SLC44A2, SLC44A5, SLC66A3, SLC71A2, SLC7A14, SLC8B1, SLC9A7, SLC9D1,
SLIT2, SLIT3, SLK, SMAD2, SMAD3, SMAD6, SMAD7, SMAD9, SMIM14, SMIM29, SMIM3, SMOX, SMPD1, SMURF2, SNAI2, SNCA, SNCG, SNRPN, SNTB2, SNX24, SNX6, SNX8, SORCS2, SPAG9, SPARC,
SPATA7, SPATS2, SPIRE1, SPOCK1, SPPL2B, SPRED1, SPRED3, SPRY2, SPRYD3, SRGAP2B, SRGN, SRPX, SRPX2, SSBP2, ST3GAL1, ST3GAL3, STAB1, STARD10, STARD4, STAT2, STEAP3, STIM1, STK39, STN1, STOM,
STON1, STS, STX1A, SULF1, SULT1A1, SULT1B1, SUMF1, SUMF2, SUN2, SUSD2, SYAP1, SYBU, SYNJ2, SYT15B, TAGLN, TAL1, TBC1D2, TBC1D3D, TBC1D3I, TBC1D9, TBXA2R, TCAF1, TCAF2, TCF7L2, TCN2,
TCTA, TCTN2, TEAD1, TEAD3, TECPR1, TEF, TENM3, TFE3, TGFB2, TGFBI, TGFBR3, THBD, THBS2, TIMP1, TIMP2, TINAGL1, TIPE3, TJP2, TLN1, TLR4, TLX1, TM6SF1, TM9SF3, TMED7, TMEM100,
TMEM120A, TMEM123, TMEM129, TMEM132A, TMEM156, TMEM164, TMEM167A, TMEM18, TMEM218, TMEM263, TMEM35A, TMEM37, TMEM38A, TMEM50B, TMEM54, TMEM9B, TMT1A, TMTC1, TNFAIP1, TNFAIP3, TNFRSF10C, TNFRSF10D, TNFRSF1A, TNIK, TNRC18,
TNS1, TNS2, TNS3, TOGARAM1, TOM1L2, TOR4A, TOX, TPM1, TPRG1L, TRABD2B, TREX1, TRIM13, TRIM2, TRIM7, TRIOBP, TRIP10, TRNP1, TRPC1, TRPM3, TRPM4, TSC22D1, TSC22D2, TSC22D3, TSPAN33, TSPAN8,
TSPEAR, TTC7B, TTLL12, TTLL3, TUB, TUBGCP2, TUSC1, TVP23B, TXNIP, TXNRD1, UBA1, UBASH3B, UBL4A, UBR1, UGDH, ULBP3, ULK2, UNC45A, UNC5B, UPK1A, UPK3BL1, USP33, USP35, USP40, USP53,
VAMP1, VARS2, VASN, VAX2, VCAN, VCL, VEPH1, VSIR, WDR1, WDR45, WHRN, WIPI1, WNT5B, WWC2, WWP1, YIPF3, YIPF5, YIPF6, ZBTB38, ZBTB47, ZC3H7B, ZCCHC24, ZDHHC2, ZDHHC20, ZDHHC7,
ZEB2, ZFP92, ZFPM1, ZFX, ZFYVE21, ZG16B, ZHX3, ZMAT3, ZMIZ1, ZNF175, ZNF185, ZNF217, ZNF236, ZNF395, ZNF469, ZNF512B, ZNF558, ZNF568, ZNF595, ZNF703, ZP3, ZXDB

Down-regulated or lower (1103):
A2M, AASS, ABCA6, ABCB9, ABCG1, ABLIM1, ACADM, ACE, ACOT1, ACOT2, ACSF3, ACSM3, ACSS1, ACTR5, ADA2, ADAMTS18, ADAMTS3, ADAMTS9, ADGRF5, ADGRL4, ADTRP, AFAP1L1, AFAP1L2, AFDN, AFG3L2,
AGAP9, AGPAT5, AIF1L, AK4, AKAP12, AKR1C1, AKR1C2, ALDH16A1, ALDH1A1, ALDH2, ALPK3, ANGEL1, ANGPT2, ANKRD55, ANP32A, AP1B1, AP3M2, APCDD1L, APEX2, APLN, APOB, APOD, APOL1, APOL4, ARG2,
ARHGAP25, ARHGAP28, ARHGAP29, ARHGAP45, ARHGAP9, ARHGEF15, ARHGEF17, ARHGEF40, ARL4A, ARL5A, ARMC1, ARMCX2, ARRB1, ARRDC2, ARSI, ARVCF, ASF1A, ASRGL1, ASS1, ATF4, ATP1B1, ATP1B3, ATP2B1, ATP8A1, B2M,
BAALC, BACE2, BAG2, BCCIP, BCL2L11, BCL6B, BDKRB2, BHLHE40, BIRC5, BLACAT1, BMERB1, BMF, BMP4, BMP5, BMX, BTG1, BTN3A1, BTN3A2, BTN3A3, BUB1, BZW2, C14orf132, C1orf198, C1orf54, C1QTNF6,
C2CD4B, C6orf132, C6orf141, CABCOCO1, CABP4, CALCRL, CALM1, CAMK1D, CARD16, CASP1, CASP10, CASP12, CASP7, CASP8, CAVIN2, CBX3, CCAR1, CCDC122, CCDC125, CCDC152, CCDC80, CCDC86, CCL14, CCL2, CCL28,
CCNA1, CCNB2, CCND2, CCNF, CCNJ, CCNJL, CCNYL1, CCT2, CCT8, CD109, CD34, CD40, CD55, CD93, CDA, CDC123, CDC20, CDC25A, CDC6, CDCA3, CDCA7, CDCA7L, CDK2AP1, CEACAM1, CEBPZ,
CENPE, CENPH, CENPN, CENPU, CENPV, CERK, CETP, CFAP100, CFAP54, CFAP57, CFAP97, CFI, CHD1, CHN1, CHRNA5, CHST15, CHST2, CHSY1, CLDN5, CLDN7, CLEC10A, CLEC12B, CLEC14A, CLEC1A, CLEC1B,
CLEC9A, CLSPN, CLSTN3, CLU, CLUH, CMTM7, CNDP2, CNKSR3, CNRIP1, CNTN4, CNTNAP1, CNTNAP3, COA4, COA7, COASY, COL12A1, COL18A1, COL1A2, COL25A1, COL27A1, COLEC12, COLGALT1, CPA4, CPNE2, CPNE5,
CPT1C, CPXM1, CPXM2, CRACD, CREB5, CRISPLD1, CRLS1, CRTAC1, CRYBG1, CSGALNACT1, CSMD1, CSNK2A2, CTDP1, CTHRC1, CTNNB1, CTPS1, CTSB, CTSC, CTSK, CTSO, CTSS, CUBN, CX3CL1, CXADR, CXCL1,
CXCL12, CXCL6, CXCR4, CYB5A, CYP1A1, CYP4A11, CYTL1, CYYR1, DAB2IP, DACH1, DBNDD2, DCAF12L1, DCAF13, DCAF4, DCUN1D3, DDX11, DDX39B, DDX3Y, DDX41, DDX56, DEK, DENND11, DEPP1, DGKE, DHCR24,
DHRS9, DHX15, DHX37, DIPK2A, DIPK2B, DIRAS3, DKC1, DKK1, DLGAP5, DLL1, DLL4, DNAJC22, DNAJC9, DOCK4, DRC11, DRC8, DSCC1, DTNBP1, DUS3L, DYNLT5, DYRK3, DYSF, EFCAB14, EFNA1, EFNA5,
EFNB2, EHD3, EHD4, EIF1AY, EIF2B2, EIF2B3, EIF2B5, EIF3J, EIF4A3, EIF4E, EIF5B, ELMO1, EMCN, EMG1, EMILIN1, ENTPD1, ENTREP1, EPHA4, EPHB1, EPHB2, EPHX4, ERV3-1, ESAM, ETS1, ETS2,
ETV4, EXO1, EXOC6, EXOSC8, EZH2, F8A2, F8A3, FABP4, FABP5, FAM111B, FAM124B, FAM163A, FAM234B, FAM241A, FAM78A, FAM89A, FANCE, FANCG, FAR2, FAXC, FBXL13, FBXO32, FEN1, FGF16, FGF5,
FGFR1, FIGNL1, FILIP1, FLG, FLRT2, FLT4, FLVCR2, FMNL3, FNBP1L, FOLR3, FOSL2, FOXG1, FOXJ3, FOXO1, FREM3, FRMD5, FRMD6, FRMPD4, FST, FSTL5, FYN, GAA, GABBR2, GABPB1, GALNT1,
GALNT18, GASK1B, GBGT1, GBP2, GBP4, GCA, GCNT1, GDF11, GDF6, GDPD5, GEMIN5, GFM1, GFRA1, GIMAP1, GIMAP2, GIMAP4, GIMAP6, GIMAP7, GIMAP8, GINS4, GIPC2, GJA4, GLB1L, GLIS3, GLMN,
GLRB, GLT8D2, GLUL, GMDS, GMFG, GNA14, GNG11, GNL3, GNPDA1, GNPNAT1, GOLGA8M, GOLT1A, GPC1, GPC2, GPN1, GPR146, GPR160, GPR162, GPR173, GPR176, GPR75-ASB3, GPRIN1, GPRIN3, GPX3, GRAMD1C,
GRAP, GRAPL, GRHL2, GRIK5, GRK5, GRPEL1, GSAP, GSDMC, GSG1L2, GSTM1, GSTM5, GSTT1, GTF2H2, GTF3C5, GULP1, GYG1, GYPC, H2AZ1, HAPLN3, HASPIN, HAUS1, HAUS5, HBEGF, HCLS1, HDAC2,
HDGFL3, HEATR3, HHEX, HID1, HIP1, HJURP, HLA-A, HLA-B, HLA-C, HLA-DPA1, HLA-DRB1, HLA-DRB3, HLA-F, HMGB3, HMMR, HNMT, HOXA10, HOXA9, HOXB6, HOXD1, HOXD9, HPS3, HPSE, HSD17B2, HSPA12B,
HTR1B, HTRA3, HYI, ICAM2, IDH2, IFI16, IFIH1, IFNGR1, IFT46, IGF2BP2, IGFBP2, IL15, IL32, IL33, IL3RA, IL6R, ILF2, INAFM2, ING3, INHA, INHBA, INKA1, INKA2, IP6K1, IPO11,
IQGAP3, IRF6, ITGA6, ITGBL1, ITPKB, ITPRID2, JAM3, JUP, KATNIP, KCNH8, KCNMB1, KDM5D, KDR, KHDRBS3, KIAA0040, KIAA0586, KIAA1549, KIAA1958, KIF20B, KIF21B, KIT, KITLG, KLF8, KLHL6, KLRG1,
KPNA2, KPNB1, LAMP3, LAP3, LAPTM4B, LDB2, LEPROT, LGALS9, LGI3, LHX6, LHX9, LIMCH1, LIMS1, LMNB1, LMNB2, LMO2, LPCAT2, LRCH2, LRIG1, LRP8, LRPPRC, LRRC8C, LRRCC1, LTB4R, LYRM1,
M6PR, MAD2L1, MAGEH1, MAMDC2, MAML3, MAN1C1, MAP2K6, MAP3K21, MARCHF9, MARCKSL1, MAST4, MBNL3, MCAM, MCCC2, MCM3, MCM4, MCM5, MCM6, MCM7, MCUB, MDK, MEDAG, MEF2C, MEGF9, MEIOB,
MERTK, METAP1, METAP2, METTL13, METTL2B, MEX3A, MEX3B, MFGE8, MFSD6, MGP, MICAL1, MICB, MINDY4, MKNK1, MLKL, MLLT11, MMP1, MMP10, MMP12, MMP15, MMP17, MMP2, MMP28, MMUT, MOCOS,
MPG, MRAP2, MRC1, MRPL15, MRPL21, MRPL46, MRPS7, MRTO4, MSH2, MST1R, MTUS1, MUL1, MUTYH, MYBBP1A, MYBL2, MYCN, MYD88, MYEOV, MYLK, MYO10, MYO15B, MYO19, MYO1B, MYO1D, MYO5C,
MYORG, N4BP3, NAMPT, NARS1, NAT10, NCKAP5L, NDC1, NEB, NEMP2, NEU3, NFATC2, NFKBIB, NHSL1, NIBAN1, NID2, NIPAL1, NIPAL2, NLE1, NLK, NLRC5, NMI, NMRK1, NMT2, NOL11, NOLC1,
NOMO2, NOMO3, NOP16, NOTCH1, NOTCH4, NOX4, NPAS4, NPM3, NR2E1, NRARP, NRGN, NRIP3, NRK, NRN1, NRP1, NRP2, NTN4, NTPCR, NUDT11, NUP107, NUP155, NUP214, NUP93, NXN, NYNRIN,
OAF, OAS2, OCLN, ODAD2, OGFRL1, OR10K2, OR52I2, OR52N4, OXCT1, P2RX4, P2RX7, P4HA3, PABPC5, PAEP, PAICS, PALD1, PAQR8, PARP14, PARPBP, PAX9, PBK, PCDH1, PCDH10, PCDH12, PCDHB16,
PCDHGA12, PCDHGB5, PCSK1, PDCD1LG2, PDE3B, PDE4B, PDE4D, PDE6B, PDE7A, PDE7B, PDGFB, PDPR, PDZD2, PEG10, PFAS, PFKFB3, PGF, PGLYRP2, PHACTR1, PHF10, PHF14, PHGDH, PHLDB2, PIK3C2B, PIK3CG,
PIM3, PITPNB, PITRM1, PKD1L1, PKIG, PKMYT1, PKN1, PKP4, PLA2G4C, PLCB1, PLCB2, PLCG2, PLEKHA4, PLEKHF1, PLEKHG1, PLEKHO1, PLK1, PLPBP, PLPP2, PLSCR1, PMAIP1, PMCH, PNMA2, POC5, POF1B,
POLR2C, POLR3C, POLR3K, POPDC1, POU2F2, PPAN-P2RY11, PPIF, PPP1R16B, PPP2R5A, PPP3CA, PPRC1, PRAG1, PRCC, PRCP, PREX2, PRICKLE2, PRKCH, PRMT5, PROM1, PROS1, PRPF19, PRPSAP1, PRR11, PRR5L, PRSS37,
PRXL2A, PSMA5, PSMB8, PSMB9, PSMD14, PSME3, PTCH1, PTER, PTGS1, PTK7, PTPRE, PTRH2, PUS1, PWP2, PXMP2, PYCARD, PYDC1, QRICH2, QSOX2, RAB15, RAB29, RABGAP1, RAI1, RAI14, RALA,
RALGDS, RALGPS2, RAMP2, RAMP3, RAPGEF4, RASGRF2, RASGRP3, RASSF2, RASSF4, RASSF8, RBM12, RBM8A, RBMY1B, RBP1, RCC2, RELL2, RELN, REM1, REPIN1, RFC3, RFC4, RFK, RGCC, RGS3, RGS7BP,
RHOJ, RIMKLB, RIOX1, RIPK2, RNF138, RNF144A, RNF145, RNF151, RNF212, RNPEP, ROBO1, ROBO4, RPAIN, RPGR, RPIA, RPL9, RPP25, RPRML, RPS4Y1, RRM2, RRP7A, RSAD1, S1PR1, SACK1D, SAMM50,
SAPCD2, SART3, SCAMP5, SCARA3, SCARB1, SCD, SCHIP1, SCIN, SCN5A, SDR42E1, SEC14L2, SELENBP1, SELENOP, SELL, SEMA3A, SEMA3G, SEMA6B, SEPTIN4, SERPINH1, SERTAD4, SET, SETD9, SEZ6L2, SF3B3, SFXN1,
SGCE, SGIP1, SGO2, SH2D3C, SH3PXD2B, SHC2, SHMT1, SIM1, SIPA1L2, SIRAL1, SIRAL2, SIRPB1, SKAP2, SLC12A2, SLC16A4, SLC18B1, SLC19A1, SLC24A1, SLC25A15, SLC25A21, SLC25A25, SLC2A3, SLC37A1, SLC38A5, SLC39A14,
SLC43A3, SLC5A6, SLC7A7, SLCO2A1, SLFN11, SLFN5, SMAD1, SMARCC1, SMG5, SMIM12, SMIM30, SMOC1, SNCAIP, SNRPA1, SOCS3, SORBS2, SORT1, SOX10, SPACA4, SPATA22, SPECC1, SPHK1, SPNS2, SPRING1, SPRY1,
SPSB1, SPTBN2, SPTBN5, SRD5A3, SRP72, SRSF1, SRSF6, SSX5, ST20-MTHFS, ST3GAL5, ST8SIA4, STAP2, STAT1, STAT5A, STBD1, STEAP1, STEAP1B, STK32B, STK38L, STMN1, STMN3, STOML2, STXBP5L, SULF2, SULT1C4,
SUSD5, SUV39H2, SV2A, SV2B, SYCE1, SYT7, TACC1, TACC3, TACSTD2, TAF1D, TAF5, TANK, TAPBPL, TARS1, TBC1D1, TBC1D7, TBX18, TCF7L1, TCF7L2, TCIM, TDRD9, TESK2, TFPI2, TFRC, TGFBR2,
TGFBRAP1, TGIF1, THSD1, THUMPD2, TIE1, TIMM17A, TIPE1, TK1, TLE3, TLE4, TLR1, TLR3, TM4SF1, TM4SF18, TMEM131L, TMEM144, TMEM235, TMEM237, TMEM255B, TMEM43, TMEM65, TMEM88, TMEM97, TMOD1, TNF,
TNFRSF10A, TNFRSF11A, TNFRSF19, TNFRSF1B, TNFRSF4, TNFSF10, TNFSF18, TNFSF4, TNK2, TNR, TONSL, TOP2A, TP53I11, TPBG, TPD52, TPI1, TRHDE, TRIL, TRIM16, TRIM21, TRIM22, TRIM37, TRIM44, TRIM59, TRMT10C,
TRO, TRPV2, TSGA10IP, TSHZ3, TSKU, TSPAN12, TSPAN13, TSPAN15, TSPAN18, TSR1, TTC38, TUBA1B, TUBA1C, TUBA4A, TUBA4B, TUBB, TXNRD2, TYMS, U2AF2, U2SURP, UBE2C, UBE2E2, UBE2O, UBXN10, UGCG,
UHRF1, UNC13D, UNC5A, UPF2, URB2, USP4, USP45, USP48, USP51, USP9Y, UTP4, UTY, UVSSA, VAMP8, VASH1, VAT1L, VCAM1, VPS16, VPS18, VPS37B, VWA1, VWCE, VWDE, VWF, WARS1,
WBP11, WDR3, WDR74, WDR75, WFS1, WNT9A, WSB1, WSCD1, XAGE5, XG, XPNPEP1, XPO5, XPR1, XXYLT1, YAE1, YPEL2, YTHDF2, ZBTB2, ZC3H15, ZCCHC18, ZFAND5, ZFHX4, ZFY, ZFYVE19, ZIC1,
ZIC4, ZNF107, ZNF121, ZNF215, ZNF286A, ZNF311, ZNF35, ZNF415, ZNF423, ZNF429, ZNF48, ZNF506, ZNF516, ZNF521, ZNF578, ZNF584, ZNF618, ZNF662, ZNF682, ZNF69, ZNF726, ZNF738, ZNF93, ZSCAN12, ZSCAN16,
ZSCAN18, ZSCAN23, ZWINT
